Organism: Homo sapiens
Source: Enrichr library MCF7 Perturbations from GEO
Set type: genes differentially expressed in MCF7 cells after a perturbation
Resource: http://www.ncbi.nlm.nih.gov/geo/

Up-regulated or higher (469):
ABAT, ABCE1, ABHD13, ABHD17C, ABHD2, ACOT4, ACOX2, ADAM1A, ADORA1, AFDN-DT, AGL, AGPAT5, AGR3, AIRIM, AKR1C2, ALKBH2, AMD1, AMMECR1, ANAPC7, AREG, ARHGAP36, ARMCX1, ARMCX2, ARMCX3, ARMCX6,
ARRDC4, ATRIP, AUNIP, B3GALNT1, BAG2, BARD1, BCL11B, BEND3, BIRC3, BOP1, BRIX1, BYSL, C1orf226, C1QTNF6, C4orf46, C6orf141, CA12, CA2, CAP2, CARNMT1, CBFA2T3, CCDC86, CCDC88C, CCL15-CCL14, CCN1,
CCND1, CD44, CDC23, CDC6, CDC7, CDCA7, CELSR2, CHAC2, CHEK2, CHRNA5, CHSY1, CIPC, CISH, CITED1, CMSS1, COA7, COL12A1, COX20, COXFA4L3, CSTF3, CT83, CTPS1, CXCL12, CYCS, CYP27B1,
DBF4, DDIAS, DDX21, DEGS1, DEPTOR, DHRS2, DIMT1, DKC1, DLEU1, DLEU2, DLX3, DNAJC12, DOK7, DPH2, DPM2, DTL, DUSP6, DYNLT3, E2F3, E2F5, E2F6, EGR1, EGR3, EIF1AX, EIF3C,
EIF3J, ELF1, ELOVL2, EMG1, EN2, ENDOD1, ENTREP1, EPS15L1, ESF1, EXOSC2, EXOSC5, EXTL2, FABP5, FAM133A, FAM169A, FAM216A, FAM86C1P, FASTKD2, FAT4, FGD3, FGF7, FGG, FJX1, FKBP4, FKBP5,
FLVCR1, FOS, FOXC1, FREM2, FZD7, GAD1, GALNT4, GASK1B, GEMIN4, GEMIN5, GFRA1, GINS3, GLA, GPR68, GREB1, GTF2H2, GTPBP4, GUSBP5, HAUS1, HCG4, HCK, HEG1, HERC5, HEY2, HIGD1A,
HLA-DRB3, HOXD8, HPDL, HS3ST3A1, HSCB, HSPA4L, HSPB8, IER3, IFI27, IFITM10, IFRD1, IFRD2, IGFBP4, IL17RB, INAFM2, INHBA, INPP4B, IRS1, JAK2, KCNF1, KCNK15, KCNK5, KCNK6, KCTD6, KDR,
KICS2, KLF10, KRT13, KRT15, LDLRAD3, LIAS, LINC00173, LINC01016, LINC01116, LINC01588, LOC100130360, LOC100133660, LOC100288675, LOC100288985, LOC100505730, LOC100506051, LOC100506325, LOC100506728, LOC100506935, LOC100506966, LOC100507265, LOC100507455, LOC100510224, LOC102606465, LOC285812,
LOC400768, LOC401068, LOC729162, LOC729680, LONRF2, LOXL1-AS1, LRP8, LYAR, LYSMD2, MAD2L1, MAK16, MARS2, MATN3, MBLAC2, MBOAT1, MCM10, MCM6, MED13L, METTL1, METTL21A, METTL8, MGP, MIR503, MIR503HG, MLKL,
MND1, MOCOS, MPPED2, MREG, MRPL15, MSMB, MST1L, MT-ND6, MT3, MTFP1, MTR, MTRR, MXD1, MYB, MYBBP1A, MYBL1, MYC, NAB2, NAF1, NAP1L5, NBPF1, NBPF4, NDUFAF2, NDUFAF4, NEMP1,
NETO2, NHERF1, NIP7, NMRK1, NNT-AS1, NOC3L, NOD2, NOLC1, NOM1, NOP14, NOP2, NOP58, NOS1AP, NPY1R, NR2C2AP, NR4A2, NRCAM, NRIP1, NUFIP1, NUP35, NXNL2, NXT1, OLFML3, OTUD6B, PAK1IP1,
PANX1, PAX9, PCGF6, PCOLCE2, PCP4, PDCD2L, PDZK1, PFKFB3, PGCKA1, PGR, PHLDA1, PIERCE2, PIGW, PJVK, PKIB, PLAC1, PLD6, PLEKHH1, PLOD2, PMAIP1, PNO1, PNP, PNPT1, POC1B, POGLUT1,
POLR1B, POLR1G, POP1, PPAT, PPIF, PPIL1, PPIL4, PPM1E, PPM1K, PPRC1, PRMT3, PRMT6, PRSS23, PSMG1, PSTPIP2, PUS1, PUS7, PXK, PYCR3, RAB31, RAB36, RAD51AP1, RALGPS2, RAMP3, RAPGEFL1,
RARA, RASGRP1, RBBP8, RBM24, RBP7, RCL1, RERG, RET, RHOBTB1, RIOK1, RLN1, RLN2, RPF2, RPL22L1, RPP40, RPS24, RRP15, RRS1, RSL1D1, SCNN1B, SDC2, SEH1L, SEPTIN10, SETD6, SFXN2,
SGK1, SGK3, SGPP1, SIAH2, SIGLEC15, SIMC1, SINHCAF, SLC14A1, SLC16A6, SLC16A9, SLC1A2, SLC22A4, SLC22A5, SLC25A15, SLC25A25, SLC25A32, SLC26A2, SLC29A1, SLC2A1, SLC35F2, SLC6A14, SLC7A5, SLC7A5P2, SLITRK6, SMIM13,
SMTNL2, SNAPC1, SNHG1, SNHG15, SNHG3, SNHG5, SNORD104, SOX3, SPIN4, SPRED1, SRSF7, STARD13, STARD4, STC1, STC2, STK17A, SUSD4, SVIL, SYBU, SYTL5, TAF13, TAF1A, TAF4B, TAF5, TCERG1,
TEX14, TEX30, TFF1, TFF3, TFPI2, TGFA, TGIF2, THBS1, THNSL1, THUMPD2, TIFA, TIGD1, TIMM21, TIMM9, TIPARP, TIPIN, TLCD3A, TMA16, TMED8, TMEFF1, TMEM138, TMEM164, TMEM267, TMEM64, TMEM68,
TMPRSS3, TMT1B, TPBG, TPD52L1, TRIM59, TRMT13, TSEN2, TSKU, TWNK, UCK2, UGCG, UHRF1, URB2, USP18, USP31, UTP18, UTP25, VEZF1, VXN, WDR12, WDR3, WDR35, WDR4, WDR43, WWP1,
XK, YRDC, ZBTB2, ZIC2, ZNF124, ZNF239, ZNF280C, ZNF30, ZNF367, ZNF468, ZNF485, ZNF488, ZNF516, ZNF565, ZNF670, ZNF674-AS1, ZNG1F, ZNHIT6, ZNRF3

Down-regulated or lower (131):
LIMA1 CXCR4 SMTNL1 ID3 ANKRD35 VANGL2 LOC100289086 SH3BP4 SLC31A2 CAB39L ABCG4 CCNG2 RNF43 AHRR LOC100506418 OSR2 JSRP1 CDKN2B FAM171A2 BIK H2BC8 MME CLN3 NTRK3-AS1 ZDHHC8BP
UPK1A LOC286437 S1PR3 CLDN9 ASAP1-IT2 PKP1 AMPH SWT1 ST8SIA4 TRIM17 CHKA LOC283194 BLNK SLC22A11 PRPS1 VENTX SECTM1 APOBR STON1 ZSWIM9 SPEF1 CYP11B2 NYNRIN PSCA KLHL24
LOC403323 CYP1A1 SH2D4A TBC1D2 BMF CLDN3 GRHL3 PLEKHF2 ELF5 POLR2J2 RBBP8NL NBAT1 FAM110C HILPDA RCAN1 STOX2 EFNA1 LOC100128653 NUPR1 IRF2BPL LYPD3 ARL4D TRAFD1 TGM1 SPRY1
AEBP1 TSPAN12 ATOSA RHOV LOC149401 SSTR5 LOC100506295 LOC154761 DRD1 NALCN-AS1 TENT5B PTPN14 HCAR1 GABARAPL3 DDIT4 EPN3 SAA3P CCL21 ABLIM3 GPR146 APOC4 ALDH3A1 BCL6 KHNYN BFSP1
OR3A3 INAVA KITLG SLITRK5 ARHGEF26-AS1 ODAD1 UGT1A10 SERHL2 EPHB3 ZDHHC7 TMEM150C CPAMD8 RND1 PRR15L APOBEC3B EPN2-IT1 TRMT2B LOC100507516 CREBRF HCAR3 ANK3 TTTY14 GRB7 PLEKHF1 TNFSF10
VTCN1 NBEA PAQR7 ATP6V0A4 SMIM5 YPEL3

Gene set: 17beta-estradiol GSE20081 mcf7:130
Study: GSE20081
